# WAY 170523

Organism: Homo sapiens
Source: Enrichr library Proteomics Drug Atlas 2023
Set type: proteins whose abundance changes after treatment with a compound
Resource: https://www.nature.com/articles/s41587-022-01539-0

Up-regulated or higher (146):
ABCA2, ABCB11, ABHD3, ABHD4, ACVR1B, ADIPOR1, ALAS1, ALDOA, ALDOC, ALG2, APOBEC3G, ARFGAP3, ARG2, ARID3B, ASAP3, ATF6, B3GNT2, B4GALT4, B4GALT5, BHLHA15, BNIP2, C1GALT1C1, CAMTA2, CCN3, CDKN1A,
CENPO, CHPF, CNPY3, COL12A1, COL18A1, COL6A2, CPA4, CREB3L2, CRELD2, CUL7, CYBA, CYP51A1, DCBLD1, DNAJB4, DNAJB9, EED, EIF2AK3, ENTPD7, EPN3, ERN1, FAM185A, FAS, FAT1, FAT3, FBXL15,
FHL1, GBE1, GLRX, GMPPA, GMPPB, GPI, HID1, HK2, HMOX1, HS3ST1, HSPA13, HSPA5, HYOU1, IGFBP6, IKBIP, IL10RB, IL13RA1, JAG1, KLHDC10, LAMA3, LAMB3, LAMC2, LOXL2, LRIG2, LYPD3,
MAP1B, MCL1, MCTP2, MFAP3L, MFGE8, MUC16, MYRF, NCKAP5L, NDRG1, NEU1, NEU3, NIBAN1, NRP1, NUS1, ODC1, P4HA1, P4HA2, PANK1, PCDH1, PFKFB4, PGM3, PHKG2, PLEK2, PLOD1, PLOD2,
PPP2R5B, PRELID1, PRELID3B, PRF1, PRKAB2, PXDN, RETSAT, RNASE4, RWDD2A, SEC11C, SEC23B, SEC24D, SEC61A2, SEC61B, SELENOK, SERPINB5, SHANK3, SLC39A7, SMTN, SPINT2, SREBF1, SRPRB, ST7, STARD3NL, STK17A,
SUCO, TGFBR1, THSD4, TIMM10B, TM2D3, TM7SF3, TMEM135, TMEM184A, TMEM41B, TNFRSF10B, TNFRSF10D, TNFRSF6B, TNFSF9, TP53I3, TXNDC11, UPP1, USP27X, XBP1, ZBTB38, ZSCAN5A, ZSWIM8

Down-regulated or lower (147):
GINS2 GRAMD2B CDKN3 BCAM VGLL4 RUFY3 TOR3A SLC16A6 PKMYT1 ZNF142 MUTYH MTFR1L ENDOG COL17A1 MIEN1 TMEM161A ALG13 CYP2U1 MAGEE1 HES1 ASDURF TMC5 SCARA3 TOR4A TRPM7
PLSCR1 QSOX2 FUNDC1 ABHD17A LIPE CD59 PSEN2 MYH3 PIAS3 RNF181 CDCA4 TRIM29 ADCK1 TXNDC16 DHRS3 DERPC ZNF354B NAA38 COX7A2 ALDH1A1 PEG10 TBX3 BCL2L12 ZNF721 COX19
POLD1 NTHL1 TESC CISD1 DDX11 SLC30A3 ANKRD36C VSIR TMBIM6 ATP5F1D ZNF77 SLC6A8 GALNT5 TFDP2 ELF3 UBE2E2 LIAS OSTM1 TGOLN2 SLC2A13 OSCP1 CIAO3 ELP3 H1-2 SLC41A2
SMIM19 PLEKHN1 ACOX1 BOD1 SLC15A4 ANKRD10 KMT2B METTL17 PPP1R2B MRPS14 ALG3 ESAM NAP1L1 CLNS1A GTF2A1 RCN2 NDUFAF3 ATP8B3 CISD3 CACNA2D2 ERVMER34-1 THAP9 POLD2 ABHD17C HAUS7
COQ7 GAS2L3 ZNF428 KITLG TPM2 SDHC ASTE1 AASDH TFAP4 PLIN2 NDUFS8 TOP1MT NECTIN3 KCTD12 TRAF3IP2 CYB5D2 ARSK ZNF799 POLE TTC19 CD320 PTMA SLC1A3 SELENOH MIF4GD
BID SLC41A3 CCDC91 COX10 LCORL SLC30A5 AAGAB DHFR RCE1 UQCRH SDHB PPP1R26 LEPROTL1 TSC22D1 ZDHHC13 CNTLN PPAT ICOSLG NDUFV2 NRIP1 TTLL4 FDX1
